Organism: Homo sapiens
Source: Enrichr library LINCS L1000 Chem Pert
Set type: genes differentially expressed after treatment with a drug or compound
Resource: https://clue.io/

Up-regulated or higher (77):
HTR3A DNMT3L TLE3 GNA11 GFUS TBC1D1 AP2S1 SIKE1 ERBIN AKR1C2 HERC6 GDI2 H3C11 TCERG1 CDH3 BMP15 HDAC6 CEP72 COX7C ACTG1 INHBE UBE2C HOXA11 JPT2 ALOX5AP
AQP1 PREPL GYS1 CA14 CLBA1 FBLN1 CRNN CDC25B CA4 ZNF821 FBXO9 NPRL2 BHLHE40 AK2 CCZ1 MVB12B CBX4 ZNF287 CLCN7 ASXL2 HSPG2 DDX31 AGK GJB3 NOX4
HEMK1 NPC1 SSTR3 PLXNB2 MTNAP1 SH3BP5 EBAG9 ATXN2L APEH CASP10 ASAP2 ATP2B1 GFAP FBXL12 ZNF83 FAM149B1 SZRD1 ATP11A MNAT1 C2CD5 PHKB GINS4 TRAPPC3 FRS2 UBQLN2
FGF5 AHNAK

Down-regulated or lower (75):
ABI2, ADGRB3, ADGRE5, AGAP2, AKAP13, AKTIP, ANKRD49, APOOL, ARHGAP32, ARHGEF16, ATP6V0C, ATP9B, BRD7, C6orf62, CASP6, CD47, CDC14A, CEP135, CLCNKB, CLEC7A, CNOT6, CORO1A, COX5A, CPNE3, CRYGC,
DEGS1, DGCR6L, DLK2, DPYSL4, DSN1, EAF2, EIF5A, ETF1, FGA, GNAQ, H2AC11, HSPH1, IFI44L, IGHM, IL16, INPP1, INSL3, ITGA10, LHX1, MACF1, MBNL1, MELK, MUC5B, NPBWR2, NR0B1,
NR0B2, NR2F6, NR3C1, NR3C2, NUS1P3, PDE3B, PLXND1, PMP22, PMPCA, PNLIPRP2, RAB11FIP2, RECK, RNF24, ST3GAL6, STAT5B, TGM1, TMEM161A, ZSCAN18, ZSCAN2, ZSCAN5A, ZSWIM1, ZWILCH, ZWINT, ZXDB, ZXDC

Gene list: CPC006 NCIH596 6H-importazole-60.0
